SMDT1
Homo sapiens, CM4AI KOLF21J CRISPRi Gene Perturbation Atlas, Harmonizome

Up-regulated genes (248):
CD58 IGFBP7 ALDH8A1 ERFL OR6J1 NPAP1 CFAP141 EXD1 ZFAND3 LRMDA ADM5 FGF6 YBX3 ARFGAP3 PDE4D HES4 PLCD4 INAFM1 CERKL SULT1A3 ITGB7 CRHR1 BTNL2 PFDN4 KCNV1
C6orf58 LCP2 SLC17A5 DBX2 MYT1 ENKUR CD164L2 SOD3 ZC2HC1B CMPK2 P2RY6 GIGYF2 SPHK1 RXFP1 COLEC10 NDUFB2 SLAMF6 TGM7 HOPX MYH3 PRRT1 MBOAT4 PRPF4 CKS2 C1orf105
WNT11 LRRN4 FOXA2 ARPC4 SCUBE2 HNF1B ZNF891 UROC1 PRR15L TATDN2 PGR DCLK3 DNAH1 ITIH6 NNMT TUBA3D B3GNT9 DNAJB12 TRIM17 KLK14 EFCAB13 GRM2 RAPSN BABAM2 SNAI2
GFRA3 GFY GOLGA6C TMIE LEKR1 HEY1 NDUFS2 HADHB ZNF99 ADAM18 RNF112 NPIPA8 GIP ZNF641 SPTBN2 REELD1 CD8B TNFSF9 CSTB U2AF1 FAM209B PCDHGA5 PELI3 ACSS1 MUSK
SLC5A9 SMIM24 MAB21L2 NAP1L5 KLK4 IGFBP3 C1RL PRAM1 ZXDC AP3B1 GLI2 UNC93A MYPN TPBG AMELX OLIG2 NT5DC4 LOC124904542 STAB2 NPAS4 FMO2 RBM46 LTF SFT2D2 TAFA1
C9orf43 LYPD5 TBX22 PCDHB4 ZNF471 CHST7 ZGLP1 PRKX IMPG2 ERICH3 GARIN4 CALHM6 PCDHA10 SCLY RGMA NUTF2 AZIN2 ASMT TASOR2 TAF8 ACTA2 SYNPR PPP1R3G TIE1 DDOST
COL6A2 ALX1 MYLK4 MYL5 ACAT1 SLC34A2 CCER2 MEIKIN ACTG2 DNAJB13 ZNF503 TMEM86A CREB3 TMEM82 SEMG1 VMO1 ECEL1 GPX5 ERVFRD-1 KRT26 GML SPATA46 EBF2 APOBEC2 CD14
GREP1 GNAT2 EIF3L SPNS3 CES1 PHGDH TCF24 CYP2C8 AWAT2 ADORA2B TMEM223 APLN MPP4 OPN1SW RASSF10 TMSB4X FAM3B DRD3 CFAP184 AHSG THRA CAPN11 SIDT1 TP53INP2 ULBP3
IL2RG NUP214 TTLL10 MIA MPPED1 PASD1 HSD17B1 WNT3A HLA-DOB ZNF34 CUBN RAB3IL1 TMPPE PCGF1 PAPOLB PCDHGA9 PIWIL3 AKR7L CCDC13 EXOC3L1 AOC1 HTR1E GPR78 ADAM21 LOC124900192
COL17A1 KLHL35 HADH OR51G2 CTRL FAM3A PKP3 BEAN1 LOC107986837 ZNF684 HSBP1L1 CCNB3 DRP2 PRDM1 AKAP6 TMEM215 NGLY1 XPNPEP1 CCDC110 SLC26A4 MAG SLC22A24 TGM4
